Organism: Homo sapiens
Source: Enrichr library Old CMAP
Set type: genes differentially expressed after treatment with a drug or compound
Resource: http://www.broadinstitute.org/cmap/

Up-regulated or higher (100):
AIF1, ANGPTL2, APC, AQP9, ARHGAP1, AURKA, B3GALT4, BCL3, BIRC3, BLTP1, CAV2, CCL20, CD70, CFAP410, CFLAR, CHST2, CNGB3, COA1, COX11, CREBZF, CREM, CXCL2, CXCL6, DAPK1, DBT,
DIO2, DSTYK, FAM162A, FBXO31, FTH1, FZR1, G0S2, GNA13, GNAQ, GRSF1, GTPBP1, GVINP1, HCAR3, HDLBP, HFE, HLA-DRA, HOXA11, HPX, HTR2A, ICAM1, IL1B, KCND3, KHSRP, KYNU, LOC100288944,
MAF, MAOA, MARCKS, MDM2, MINDY2, MMP9, MRC2, MYH10, NFKBIA, NPEPL1, NXPE3, PDE4B, PDE4D, PEX16, PFKFB4, PLA2G7, PLCB3, PNPLA4, POU2F2, PTCRA, PYGB, RECQL5, RHOD, RND1, RNGTT,
RPS28, RRP12, SEMA4G, SLAMF7, SLC1A3, SLC2A6, SOD2, SPOCK2, SYNM, TJP1, TMOD1, TMPRSS2, TNFAIP2, TNFAIP6, TNFRSF10C, TRAF3IP2, TRIM25, USP5, UTP14A, VCX2, VNN2, WDTC1, WLS, ZC3H13, ZNF492

Down-regulated or lower (100):
- FAM184A (family with sequence similarity 184 member A)
- BTBD18 (BTB domain containing 18)
- MAP3K20 (mitogen-activated protein kinase kinase kinase 20)
- HYAL2 (hyaluronidase 2)
- GPR65 (G protein-coupled receptor 65)
- ZNF696 (zinc finger protein 696)
- PTGES2 (prostaglandin E synthase 2)
- TUBA4B (tubulin alpha 4b)
- ACADSB (acyl-CoA dehydrogenase short/branched chain)
- TUFT1 (tuftelin 1)
- LIMD2 (LIM domain containing 2)
- CDCP1 (CUB domain containing protein 1)
- MRAS (muscle RAS oncogene homolog)
- DSPP (dentin sialophosphoprotein)
- LY6D (lymphocyte antigen 6 family member D)
- PPP1R13L (protein phosphatase 1 regulatory subunit 13 like)
- RPS6KA4 (ribosomal protein S6 kinase A4)
- RAB33B (RAB33B, member RAS oncogene family)
- MYBL1 (MYB proto-oncogene like 1)
- H2AC14 (H2A clustered histone 14)
- REC8 (REC8 meiotic cohesin complex component)
- VEGFC (vascular endothelial growth factor C)
- BPI (bactericidal permeability increasing protein)
- EEIG1 (estrogen-induced osteoclastogenesis regulator 1)
- COQ6 (coenzyme Q6, monooxygenase)
- ORAI3 (ORAI calcium release-activated calcium modulator 3)
- ADGRE1 (adhesion G protein-coupled receptor E1)
- RAB17 (RAB17, member RAS oncogene family)
- GNG7 (G protein subunit gamma 7)
- KLHL36 (kelch like family member 36)
- GIT1 (GIT ArfGAP 1)
- SIGLEC15 (sialic acid binding Ig like lectin 15)
- H2BC15 (H2B clustered histone 15)
- LRRK1 (leucine rich repeat kinase 1)
- FGF23 (fibroblast growth factor 23)
- TUBA3C (tubulin alpha 3c)
- RAB23 (RAB23, member RAS oncogene family)
- CLCN5 (Cl-/H+ antiporter 5)
- PDE12 (phosphodiesterase 12)
- ATP1B1 (ATPase Na+/K+ transporting subunit beta 1)
- VWA1 (von Willebrand factor A domain containing 1)
- SCG5 (secretogranin V)
- CNNM1 (cyclin and CBS domain divalent metal cation transport mediator 1)
- TMEM209 (transmembrane protein 209)
- GABRA2 (gamma-aminobutyric acid type A receptor subunit alpha2)
- ZNF37BP (zinc finger protein 37B, pseudogene)
- MAGEF1 (MAGE family member F1)
- MAPK10 (mitogen-activated protein kinase 10)
- DPEP2 (dipeptidase 2)
- PMFBP1 (polyamine modulated factor 1 binding protein 1)
- EXO5 (exonuclease 5)
- SEMA4D (semaphorin 4D)
- DENND4C (DENN domain containing 4C)
- ABCA7 (ATP binding cassette subfamily A member 7)
- CRYL1 (crystallin lambda 1)
- EFNA3 (ephrin A3)
- RHOB (ras homolog family member B)
- NUBP2 (NUBP iron-sulfur cluster assembly factor 2, cytosolic)
- NKX3-2 (NK3 homeobox 2)
- LNPEP (leucyl and cystinyl aminopeptidase)
- IFI6 (interferon alpha inducible protein 6)
- UAP1L1 (UDP-N-acetylglucosamine pyrophosphorylase 1 like 1)
- GATA6 (GATA binding protein 6)
- IKZF5 (IKAROS family zinc finger 5)
- TEDC2 (tubulin epsilon and delta complex 2)
- FBRS (fibrosin)
- ZCWPW1 (zinc finger CW-type and PWWP domain containing 1)
- CDR2L (cerebellar degeneration related protein 2 like)
- LRCH1 (leucine rich repeats and calponin homology domain containing 1)
- URM1 (ubiquitin related modifier 1)
- SLC5A2 (solute carrier family 5 member 2)
- PLEKHA1 (pleckstrin homology domain containing A1)
- H2BC10 (H2B clustered histone 10)
- NCKAP1L (NCK associated protein 1 like)
- LRRC20 (leucine rich repeat containing 20)
- SKIC2 (SKI2 subunit of superkiller complex)
- RPL23AP32 (ribosomal protein L23a pseudogene 32)
- CNPY4 (canopy FGF signaling regulator 4)
- ZNF345 (zinc finger protein 345)
- TIMP2 (TIMP metallopeptidase inhibitor 2)
- SLC25A23 (solute carrier family 25 member 23)
- CNTLN (centlein)
- MINAR1 (membrane integral NOTCH2 associated receptor 1)
- PADI1 (peptidyl arginine deiminase 1)
- DEFB1 (defensin beta 1)
- KLHL28 (kelch like family member 28)
- CIAO3 (cytosolic iron-sulfur assembly component 3)
- DGKG (diacylglycerol kinase gamma)
- YPEL1 (yippee like 1)
- ITGA2 (integrin subunit alpha 2)
- EMILIN2 (elastin microfibril interfacer 2)
- EPHB6 (EPH receptor B6)
- LTBP3 (latent transforming growth factor beta binding protein 3)
- ALPK1 (alpha kinase 1)
- PNOC (prepronociceptin)
- COX16 (cytochrome c oxidase assembly factor COX16)
- HAMP (hepcidin antimicrobial peptide)
- OR7E47P (olfactory receptor family 7 subfamily E member 47 pseudogene)
- RCAN3 (regulator of calcineurin 3)
- RPAP1 (RNA polymerase II associated protein 1)

Gene set: amphotericin B-2441
